Organism: Homo sapiens
Source: Enrichr library RummaGEO DrugPerturbations 2025
Set type: genes differentially expressed after treatment with a drug or compound
Resource: https://rummageo.com/

Up-regulated or higher (1235):
MAP3K9, RAPGEF3, SLC26A11, ANKRD6, WSCD1, LAMA5, EEIG1, BEAN1, PCBP4, HIF1AN, RAB6D, PLXNB2, C5AR1, SPNS2, MTF2, ZDHHC23, TPBG, CYP27A1, HUNK, ASAH1, DCLK1, KIF21A, GCLM, CTSD, AMY2B,
SCN1B, COL18A1, SLCO1B3, TEX22, SPOCK1, MIOX, SPMAP2, ISCA1, ADPRHL1, TMCC1, RAB18, IGF1R, FOXA2, RAB40B, SH3BP2, ANXA4, RUSC1, SLC6A6, PLXNA3, RPH3AL, POU5F1, ELOVL7, LMBRD1, CRHR1, ADRA2C,
RANBP17, ADAMTS2, CRACDL, PCDH20, SLC35A4, RIPK4, ONECUT2, CRTAC1, BICC1, MAL2, ARL6IP1, F12, DMTN, SUGT1, TMEM200C, AGPAT4, VSIG1, AGXT2, FAM149A, F8A3, SLC25A30, CACFD1, CDH17, ARID4B, DACH1,
DBNDD2, SLC16A8, VAV2, VDAC2, NF2, ALG11, GPX3, SMIM3, CYP2J2, PRRG4, RXRA, HOOK1, DRC4, COL4A1, ZNF844, SLC2A11, PTH2R, EZR, SFTPA2, EPS8L2, KATNA1, SAMD5, CHST3, PTPN6, ACAA1,
CAMSAP3, ZNF486, PATJ, ZNF648, EPB41L3, COQ10B, SLC4A4, FZD6, CCDC9B, TMEM132A, CTRB2, TMEM273, SNX29, CCN4, ALG2, KALRN, RAPGEF6, ZNF93, POGK, SLC35F5, ZNF503, ID4, LGR4, S100A13, SST,
IFITM10, CFH, CCDC47, LRRC4B, VLDLR, SULF2, ZSCAN20, SMAD6, STBD1, ZNF429, GCNT4, ZNF611, PARM1, DBNDD1, MYEOV, SORCS1, RASEF, SLITRK4, ASTN2, CCDC93, USH1C, TMEM163, TNF, RNF19A, CEP55,
SAXO2, TENM4, SPSB2, NPY1R, SLC38A10, HNF1B, ST6GAL2, LCOR, SERTAD4, OPLAH, CNGA4, GJB4, KLF13, UGT1A10, SLC16A12, RIN3, CD74, ABCB1, GLB1L2, CAV2, GRAMD2B, ASPHD1, PCMT1, ZNF711, MACF1,
AK5, TRIM73, FREM1, SPDYE2B, UBD, DEPDC5, ENPEP, BNIP3, NPNT, PLXNA2, ADCY5, MICOS10-NBL1, PPP1R3C, TMSB4Y, RGL3, NCS1, MYBPH, TSPEAR, SOX3, DCBLD2, PLD5, OBSCN, DISP1, SLC17A4, SOX11,
GPER1, MAP3K15, CHL1, TOX3, CCND1, DOK3, HS6ST1, TADA3, RAB14, PLAA, C22orf23, PACSIN2, HCN4, KHDC4, PLCB1, CLSTN2, KCNH8, IGSF3, LRRN4, MMP7, LIMS2, HRNR, ONECUT1, SLC35A2, DPM3,
DLX4, QRFPR, ITGB3, GRAMD2A, SQOR, UNC79, SELENOS, TP73, MORC4, RARRES2, UPP1, PTPMT1, QPRT, DIP2C, LYPD6, PMEPA1, P4HA1, GMCL1, SLC43A2, UGT2B11, PDK2, DOK7, PDZD4, CREG1, ZNF738,
LPGAT1, CARMIL1, SLFN13, KLHDC7A, STAT1, SERPINF2, FOXI3, CD2AP, ZFAND5, PPM1B, NEBL, MMP24, GCNT3, CCDC198, DUSP4, DRAM1, RORB, CEP15, KCNJ15, GNPDA1, STK32B, ESPNL, CACNB4, PAPLN, EMILIN3,
NALF2, ABHD11, TNNI1, GRID1, SEZ6L2, MUC3B, ARK2C, SH3TC1, ADAM10, MNMIP1, MRS2, ABCB6, MTCL3, ZRANB3, PAX8, LOC102724023, MBD5, CYB561, SYNJ2, TAOK2, WDR55, WWC1, TNFAIP2, FGFR4, CELSR2,
ATP2B4, TBL1Y, BCAP31, GSTM3, ZNF320, RIMKLA, SDC2, PFKFB3, PGM1, RNF14, ABLIM1, TRIM2, CCDC183, AUTS2, APOL2, ACACB, PERP, GLS2, MYO15B, GPR108, FAT1, SMIM24, NYX, TET1, MN1,
KCNK13, JPT2, TPD52L1, MIDEAS, PCBD2, KLHL36, EPB41L4A, CCN3, TBXAS1, SPTBN1, SGPP2, CHMP4C, PDGFB, NPBWR1, LNPEP, ANO5, AMBP, SCARF1, STXBP4, RNF38, SEMA4D, KIAA0408, MTMR9, ARRDC4, LGALS12,
DNM2, PTPRD, SRCIN1, HMGB3, CDH6, PRIMA1, AAK1, CISH, ABCA12, OLFML2B, LPCAT1, GRB7, BRINP1, MAGEL2, KMO, SLC28A1, CACNA1H, LRRFIP2, RC3H1, CEACAM19, KIRREL1, NRSN1, AREG, TMEM63B, F11R,
PIK3AP1, RBCK1, MYO3A, PNMA2, SPI1, VTI1A, AFF4, SUCO, LRRC34, KIF26B, ITIH5, ZNF248, SHISA6, LGI4, VAV3, MYO1E, EVPL, LONRF3, CD70, GOSR2, TMF1, RGS17, KRTAP5-1, PRDM6, IDE,
RHOB, CCNP, LSAMP, AFF2, SHANK2, SYNDIG1, SOX6, MANF, NHSL3, SLC44A2, ZPLD1, ACBD5, PDE4D, MGST3, SLC6A3, ALOX5, CLN8, BCL9, RNF150, ENAH, KCNT2, B3GAT1, INHBB, ENDOD1, SLC17A3,
TTLL6, ZDHHC11, ADRA1B, ENO2, LDHAL6B, SLC35F1, C4orf50, EMX2, ENTREP2, TMEM169, TP53BP2, GRIN3A, ATP5MC3, PDZK1, PLPP4, AKR1C3, OR2I1, BTAF1, TNFRSF21, TOR1B, JCAD, AKR1B10, MYO5B, GPR55, AKR1C2,
LFNG, BCL9L, TP53I11, MYEF2, PLA2R1, DAB2IP, CFAP410, NEO1, SNORC, FLAD1, UGT2B7, RASSF2, SIRPA, PICK1, RAB6B, CHST15, SNX21, SLC35F2, PFKFB4, ACO2, TFCP2L1, ASS1, HS6ST2, TMEM205, NUAK2,
TGFA, AKAP12, ZNRF3, THBS1, SALL1, BTC, UGT1A9, TRIM36, R3HCC1L, BHLHE40, ACADS, DMRTA1, NXN, SLC60A2, EXOC8, SLC17A1, TSHZ3, GINM1, PPP1R1A, CARD11, HABP2, AKR1C1, ZNF714, SLC25A18, SNX10,
DCDC2, DDTL, C1QL3, NUDT12, PPIC, MIDN, TNFSF13, GADD45G, SLC6A12, TRIM47, SHISAL1, KCNJ16, MFNG, EGLN3, DGCR2, S100A1, SLC12A3, FNDC3B, SIPA1L2, PRAG1, ADM2, PLPPR5, YIPF3, DRP2, FAM246C,
CRYAB, ZBTB34, TRIM52, LAD1, LRRC61, UGT2B17, GPRC5C, IRX3, ZNF783, EDA, COL4A3, POU3F3, CPLX2, ARX, TRNP1, USP54, CFLAR, TBC1D3G, TM9SF3, GALR2, WWTR1, FARP1, PAX2, ADGRG1, ZNF514,
SOD3, KCNIP1, NLGN1, ZNF888, TGOLN2, CIB2, SOX4, KDM3A, LPL, SMTNL2, NAA35, ALDH1A1, EFHB, CPPED1, SYTL3, PLOD1, TNS1, HKDC1, PCDH1, EPHA10, IGSF1, HIPK2, N4BP3, SCD5, ADAM18,
ABCA13, CHSY1, SESN3, VANGL2, EFNA2, UCN2, DNM1, HOGA1, CSTB, ZSWIM5, KLHL14, NLGN4X, EEF1A2, CRIP2, MRC2, ACP5, PCSK5, ZBED2, CLDN4, MAMLD1, CEMIP2, TMT1B, TCTA, FSCN2, SERPINE2,
FRYL, CADM1, TMEM178B, RNF144A, EFCAB13, EFNB2, CDH23, ALG12, CTDSPL, SEPTIN9, SLC16A14, FNIP2, STRA6, CFAP20DC, ERLN, LOC112694756, CYSRT1, ACCS, TMEM191B, FOLR2, DDC, RNASET2, C3orf62, RNF128, GSTA1,
SLIT3, ASH1L, FN1, PGR, SEMA6A, EFNA4, ATP8B3, GALNT14, FGF9, TPSG1, CACNG4, SLC22A13, NEURL3, OGDHL, DYRK1B, AK4, SPRING1, LPIN3, TTC39A, RTL6, ANO7, WNT9A, SLC16A5, TNFRSF19, EPHB1,
SMAD7, HS3ST1, DSCAML1, GSTA2, NHERF4, PPFIA4, RELN, ARHGAP4, ZNF860, GFRA2, PTPN3, KBTBD11, L1CAM, NEXMIF, CSNK1G1, SLC12A2, UNC13C, CXXC1, CTTNBP2, GGT1, CNTNAP3B, SHB, EGLN1, CCDC127, SHH,
SPOCK2, SSH2, FGFR3, FOSL2, FOXD4L5, UCP2, DCTN5, FRMD3, WNT6, SLC9A3, KRT19, MID2, COLGALT2, ATP10A, MAFB, EPHX2, RAB20, RNF5, ITGB6, SMIM18, CYTH4, ZNF652, PLK5, MACROD2, SERINC2,
UGT2A3, CCNJL, GRIA3, SLITRK2, TRABD2B, LRIG1, TLE1, TSPAN14, NGEF, BSDC1, FMNL2, GSTT1, SMIM10L2B, YWHAH, WIPF3, ELF3, HLTF, TMEM87A, SLC16A3, LSR, SHISA9, TTC12, ACAA2, TINAG, COL22A1,
S100A6, DPYSL5, OSBPL2, LDHA, ATRNL1, ZC3HAV1L, SLC48A1, ITGAV, MYO5C, ATP8A1, TPR, MAP7, MSX2, HLF, B4GALT5, TTYH1, GRID2, GUCA1C, GABRB3, ZC4H2, SAA2, MYCN, LATS1, CYRIA, ZMPSTE24,
ZNF254, CNTN6, ACTRT3, DDAH2, ARL4C, HELZ, TLL2, ARSD, ARRDC3, VEGFA, PARD3, CHD6, JAG1, SEMA5B, IDH2, ARL8A, RASGRP1, SEC24A, ARSL, PPARGC1A, NALF1, PAQR8, SP8, KCNV1, ZBTB46,
ZNF704, PARD6B, C19orf38, S100A11, SRMS, TMTC2, RAB3D, BMPR1A, MT1F, NTN1, RASSF7, PLEKHA6, ZFYVE27, TMED5, LRRTM2, ARHGEF16, PPP1R14C, PDZK1IP1, RTL10, TRIOBP, PTK6, ITGB5, FIBCD1, HGD, HHAT,
SAMD11, ANKRD2, COL27A1, FAM162A, ZNF608, TBX15, SHISA2, UGT1A6, RSPH3, SYCE1L, GPC5, ZACN, NXPH4, MAGED4B, ATG9B, GPR173, ZBTB18, GPR107, SHOC2, DSPP, SEC14L2, NIPA1, HAS3, LOC102724652, KNDC1,
NACC2, FBXW2, ZNF100, PDXK, TES, SLC29A4, DNAI4, PRR5-ARHGAP8, CAPN3, MXRA7, AJM1, PRSS50, CDK5RAP2, DOC2B, ZNF536, ZNF626, SPTLC1, DOK5, RBM47, RTF1, MYOM3, SMPDL3A, LIAT1, DNAJC25, CXXC5,
PPP2R2C, KIAA1671, NR2C2, RNF224, ATAT1, ENPP5, DEFB1, HAVCR1, ARHGAP6, GPR161, FIGNL2, PPOX, DNAH10, DNAAF3, MYADML2, MALL, SYTL2, KIF12, SLC6A13, ASTN1, CDR2, CACNA1D, DUSP13A, LDB2, RTL5,
KAZN, DMBX1, TMEM139, COL4A4, TESC, S100A10, COA3, PREX2, CHRM3, ZDBF2, DNTT, SPPL2A, SPNS3, PLXNB3, LIN7A, BDKRB2, VAMP8, NRXN3, MPZL1, C3orf38, PCDHA4, LRATD1, RORC, BRD3, TMEM47,
TEF, FHDC1, PIP4K2A, PTER, RTKN, C3, ZNF385D, SGK3, SPATC1, ARHGAP27, RB1, NHERF1, PPARA, DCAF12L1, MUC16, CBY1, KLF11, CNIH4, HSPA12A, RAI2, RASGEF1B, ZNF69, ZNF792, BICDL1, ABCC4,
CDR2L, PGBD5, NPIPA8, COL7A1, CRYL1, CAMK2B, S100A2, TMEM187, KCNS3, DAPK1, MCF2L, TIMD4, SNTB1, PDZD8, PRKAA2, SERTM1, SLC39A1, PLEKHA2, ABCD1, NRCAM, WDR91, MINDY4, TRMT9B, PRR14L, ATP1B1,
KCNIP3, TRIM9, AVPR2, GPC4, TOB2, FLT3, PPME1, CELF2, ZNF75D, RCAN2, GNAL, FLG, UGT8, BAZ2B, SETBP1, NSG1, FXYD6-FXYD2, PML, PIK3C2B, GDPGP1, IGFBP7, PLCB4, GDF9, FA2H, LHX2,
NELL2, PRRG1, BICD1, EOGT, SPATS2L, UGT1A1, MYH9, CRYZ, RAB5IF, TSPAN12, HM13, TRIM38, GOLT1A, SLC34A3, TSPAN3, GRK1, LLGL2, BAIAP2L2, CD8A, CMTM3, ICOSLG, PDPK1, EIF4E3, FAM110C, RBPMS,
EBF3, RAB11A, ZNF852, PLA1A, TMEM74B, DNMT3L, NDRG1, XPNPEP3, TSPAN33, TSTD1, C10orf62, MRAP2, CYP3A5, SEMA3F, DEGS1, EMX1, ADAMTS15, FXYD2, HNF1A, VCAN, IP6K3, CXADR, B3GNT4, MGAM2, MANEAL,
DCAF12L2, TLE3, C2orf72, SOX1, OSBPL10, GLIS3, PCDH7, TMPPE, SLC30A1, STON2, ADORA1, ST3GAL1, ZNF793, ARL6IP5, TAFA5, AIF1L, UBAP1, FGF17, SEMA4B, LRRC75B, ZNF778, EPHA6, NCAM1, SEMA6D, EP300,
MAGED4, SLC9A2, PIP5K1B, TUBB3, ADAMTS9, MGAT4A, FAM110B, SLC2A1, CHCHD10, UNC5A, SVIL, PGAP4, CARD10, FUT9, RSPH14, SPNS1, PLA2G6, UXS1, SLC34A1, CCDC120, PDE9A, C5orf15, FZD1, WNT10A, SEC14L6,
NCSTN, H2BW2, NUTM2D, ATP11A, AOPEP, COL4A2, LTBP1, SPECC1, SSH3, TMEM116, SHTN1, CD24, MPC2, KIAA0040, EFNA5, SH3TC2, RAP1GAP, PDZRN3, SLC3A1, FAM50A, F8A2, F2RL2, KLF6, HCN3, FRMD4B,
NPTN, CEND1, SULT1A1, IRGQ, HPCAL4, IVNS1ABP, SUSD4, ANOS1, FNBP1L, FSCN1, SMTN, PLXDC2, ITM2B, HPGD, CX3CL1, VKORC1, GPX1, CRB2, CNKSR3, RRAGD, IMPA2, ZNF107, APBA1, CUL7, ZNF431,
LEPROT, PHLDB1, UNC13D, IL3RA, HMOX1, SPAG16, GARIN1B, TMEM150C, BIN1, GRIN2B, SLC16A4, FGD4, CADPS, RNF138, EPCAM, ZNF736, ENTREP1, ID2, NHS, ZNF165, UGT1A7, DNAJB13, BOK, MEX3B, TRIM59,
LRRK2, PRR5, NEFL, UGT1A8, ARNT2, MGST1, MYRF, RORA, BCL11B, EPDR1, SLC35B3, GUCY1B1, DHRS11, TBC1D9, CUEDC1, JUP, SLC7A9, SLCO4A1, MINDY2, DPP4, GAL3ST1, VSTM4, CRYM, CTSZ, CHEK2,
FRK, ABCC2, RASGEF1A, CYS1, COXFA4L2, LIPG, KIF20B, CA2, SP9, ELFN2, MAF, ATP1A3, GOLGA7B, ZFP3, MNX1, PRICKLE2, GAS1, TM9SF2, TXNIP, TM4SF18, NR1H4, ABCC3, THY1, RAB36, FLRT3,
UGT1A4, CP, NXPE3, TMEM245, RHBDL3, FBLN7, PLXNA4, CRB3, TMEM127, UGT1A3, RAP2A, MRPL18, TMEM132D, TNKS2, INTS6L, FGFR2, MELTF, SLC1A1, COPA, ZNF737, LARGE1, CYBA, ABTB2, ACTR3C, PLXNB1,
PLEKHA1, GAS2L3, SLC2A8, SSR4, TMC6, RNF182, NXNL2, ZNF43, CELSR1, ELFN1

Down-regulated or lower (1310):
PRMT9 CCDC102A GTPBP6 PDGFRB CCDC136 HDIP1 GLIPR1 DZIP1 RPL17-C18orf32 RPS3A LURAP1L PDE4B CPNE2 NBPF11 GK FST BRMS1L TRIM31 PRDX2 MAST4 PDLIM2 CITED2 SESN1 MYD88 ALDH6A1
HTR1D CDK14 CCDC85B FNDC4 HTR7 CCDC184 DLX1 KIRREL3 HERC6 SYT14 FDXR SHKBP1 TBX1 STMN1 BEX2 DSE SAMD13 IFIT5 NACAD SLC25A27 SRGN HAUS1 SLC9A1 ZNF593 SLIT2
PEPD HLA-F MOXD1 NEDD4L PKP2 SAMD9L GATA6 BCHE FMNL3 LPAR3 ZNF329 DLL3 ATF7IP2 ARAP3 LRIG3 STEAP1 COA7 CD40 KCNG1 PYGL PALD1 BCAS4 KDM2B SLC2A12 TBXA2R
CABLES1 RCN3 DDHD1 DISC1 ACSF2 MAP2K3 LRP12 LOXL4 FBXO34 AEBP1 DDX47 TRABD2A FSTL3 RPRD1A HSPA1A ZNF418 USP28 DDX28 STING1 H2BC3 NRIP3 ZNF419 CPT1A GPCPD1 HDAC5
TBX18 TTC39B PLPPR3 GMDS ASAP3 SAMD12 WASHC2C SLC43A3 CNTLN GLI3 SCPEP1 FZD2 GLMP THAP11 ITGA2 RBM11 VGF IGF2BP1 OXCT1 STX8 HGH1 LBX2 NUDT11 CBR3 ZIK1
CCDC68 SH3RF1 ELOB LRCH2 ODAD2 SKIC3 DYRK4 ZFP28 RAB13 TRAF3IP2 ETNK2 NCAPG C8orf82 COMMD1 SLC7A6 OPRL1 UTP20 ANXA10 AGK LOX PSMC6 CD163L1 RAP1GDS1 MYH1 SHF
STAT5B KIF7 IL31RA PSMB6 VPS35L CSPG4 CASP4 CCDC69 TFPI2 PSMB5 DUS2 DPYD RBM24 CD200 COPS4 MBOAT2 AZIN2 TM7SF2 MOK NOB1 NFATC3 NIPAL4 FLII HADH TTYH2
MYL6B ADAMTS6 TBCK MAX FKBP14 MRPL52 HYCC1 SUGCT ADAM11 ZNF853 MAOA TSHZ1 PPA2 MARCHF1 RTRAF FYTTD1 PAX9 PHKB TTC5 MATK NDUFB6 NAE1 TMEM168 PSIP1 VPS51
MESP1 LRRK1 ALCAM NTN4 ICAM1 PYGO1 SEMA3A RPS6KL1 CTNNB1 TTC7B ACO1 MMP17 RAMP1 VAX2 ZFP92 ERAP2 DYNC2H1 SRSF5 TMPRSS15 FCGRT PLPP6 DUSP2 DOCK5 UBR4 NRP1
CYBRD1 ARL15 PRPF39 ASPHD2 TBX20 RFX3 MMP12 CACNG6 COL5A2 CDC42EP5 FBXO2 WDR19 ERCC2 CFL2 FAM229B FOXC2 ZBTB38 NAGS KTN1 FAM234B NEXN PTPRN2 SCN3A NSMF EEF1D
DFFB SOCS5 PLA2G3 KPTN MYO18A PCDHB6 MYH8 TRIM7 GFM1 CALHM5 PTPN21 ARHGAP24 CAVIN1 WDR17 FSTL1 CHD9 CDK20 PTPN1 TOX PRELID3A H1-5 AIM2 C4BPB IL7R PLAG1
GSTT2B ISL1 HOXD9 INHBA WDR59 E2F4 ZNF221 NFAT5 UCHL1 CPSF4 TIPE1 DUSP7 COXFA4L3 SNAPC1 LAMC3 ZNF22 HSD17B1 ARL10 NBPF3 COL8A1 ITGA4 CCN2 TTC6 ZNF829 VAMP5
PDP2 ADAMTSL1 HCFC2 SAMD9 MYH2 SRPX2 TBC1D30 EFEMP2 B4GAT1 KIF21B ZNF614 ADAP1 HACE1 TRIM58 JRK NFIB ACSS1 ISCA2 MBIP KRT18 APOLD1 DOCK10 CRYBG1 UAP1 TPM2
STEAP1B DNASE2 CRISP3 ZNF256 RBMS3 HSD17B11 CFH TLE4 EDIL3 CNOT6L ZNF772 NYAP1 SCFD1 NAT14 ADARB1 PORCN AOX1 ZBTB42 ZNF804A FBLIM1 PWWP3B CACNG8 PRMT5 NBPF26 AFAP1L1
FES NAB1 ARHGAP10 H4C15 ZDHHC1 CREB3L1 HYDIN TOMM34 CTAGE8 TRDMT1 EMP3 NETO1 SLC12A4 CCBE1 DDR2 FOXD3 GIMAP2 HTATIP2 CCDC106 EVI2B MSRB3 RANGRF HNRNPD RARB BNC2
ETS2 METTL27 PRMT7 FAT4 TBC1D3I PUF60 RUNX3 PYURF DHX38 EAPP KYNU DAGLB DSC3 WDTC1 IL18R1 VPS4A ZCCHC3 TGFBR3 BAHCC1 H2AJ DNAJC15 PCDH15 ZFP90 SIGMAR1 RHOBTB3
PLSCR4 GPD2 SH2D5 LDLRAP1 LBX1 CENPV CBFB STARD13 RFLNB MYH4 PHAF1 FOXL2 DTNA FTO CFI CD302 MTHFD2L BNC1 FOXF1 ITGBL1 PSG11 NR2F2 HOXB4 CLCN6 PKIG
ZNF10 CADPS2 TSPAN5 CCNH AGFG2 AASS CPA4 CDCA7L ADAT2 TRAM2 H3C7 OAS1 ZNF470 DMKN DPH1 DNAAF3 PLEKHA4 TSEN15 TRIM22 PARP9 C2CD5 ATP8B2 RGS4 AJUBA PEAR1
NUDT6 HLA-B IFT57 SNRPD2 DHRS4 MAML3 ATPAF2 ZNF501 ADA NCOA3 PSMA3 PSMC1 IL33R BAZ1A MKS1 ATXN3 TMED8 GOT2 CES2 KDR GPX8 ANO2 CASKIN1 CCS TWIST1
PCDHB7 PCDHB11 EMP1 HOXB3 FBXO33 CYP2S1 ARMCX5-GPRASP2 REV3L HRNR CCDC8 HOXB2 PREX1 KATNB1 SEC22B BOP1 TOP1MT TMEM154 GALC LPIN2 PCOLCE KCNQ5 WWP2 DCXR DCAF5 NME4
OAZ1 FILIP1L SNX18 DGKA PAPSS2 COG8 SLC9B2 LLGL1 SEMA6B ENOSF1 PBX1 NLRP1 PLTP VAT1L CD9 GPRC5D PTGR3 B9D1 KRT8 CMBL CEP85L GJA1 FYN ECI2 FAAP20
EIF2B2 ZNF667 CLASP1 PYCR3 PRCP TRPC4 GNPNAT1 TAF9 YPEL3 MARVELD1 COL4A5 DNMBP ANXA1 HFM1 CLMP LPXN SERPINB8 GMFB PSG8 ANGEL1 ZNF331 IFIT2 RCC2 ATG14 KLHL5
PTPRH ABCA5 SLC43A1 COG4 ATXN7L2 EPOP HOXC11 RPSA2 NFATC4 NHERF2 APBB1IP G2E3 RTP4 PSMB9 ZNF544 P2RY1 ROBO4 TNFSF12-TNFSF13 SETD6 FKBP5 ASIC1 NR3C2 ADGRA2 HAND2 MRFAP1L1
HHEX CHRDL1 SERPINB2 CFAP46 MBNL1 HOXB13 PSG9 IFITM2 PSME2 TENT5A DPF1 CHN1 CRISPLD1 BZW2 CAMKV CAMK2D HMGA1 RAB8B CD83 PDIK1L IFIT3 MAP3K7CL PSMA6 KIAA1549L RAVER2
KIAA0586 AMN1 H2AC25 POLR3GL SUSD5 PRSS12 MTA1 QDPR PACSIN3 BEGAIN SLC35E2B BDNF NFIA GNG4 CPED1 RAB27B AP1G1 ARL2 KLF9 SULT4A1 PLEKHG4 EVC2 IRAK4 ZNF549 P2RX5
TBX5 PRDM1 FUZ PCDHGB2 PDPR DCTN3 TCF7L2 EFNB3 MCOLN2 HOXC6 FANCE SLC8A1 KHK CCDC80 SRPX SMARCA2 SLC25A36 TMEM17 EVI5L MCAM COL4A6 SFRP1 RIOX1 IRAK1BP1 PLEKHG5
DLGAP5 RFLNA SAMD10 IFI30 NEGR1 PRRT1 PCDHB12 SMAD2 MAPK15 KCNE1 POGLUT3 FOCAD EML5 KDM1A LAMA1 HSPB1 BBS9 ZNF471 CROCC2 STON1 CASP1 ICAM5 FGF14 STPG1 EHHADH
LMNB2 KLHL26 BOLA1 DHODH IPO4 DOCK11 THOC1 CDH4 ELAPOR2 PLS3 DCLK2 ARL4D FAM131B CLMB KCNN2 VNN1 CLDN11 FAM50B SLC16A10 MEIS1 BBS5 MSL3B CHST7 SH3PXD2A NIPAL1
NUDT4 H2BC11 NEMP2 IL12A FAM241A FERMT1 TNFRSF6B DLC1 ZNF175 ZFP69 SHC3 TENT4B MYO1B ERI1 PRORP UBB PSG5 GABRE NEK7 H3-7 NYNRIN VTI1B ANAPC13 STK33 POU3F2
NLGN2 EVA1C USP2 ADAMTS10 CPNE7 LIMA1 CTBS TRERF1 HOXB6 MISO1 TPM4 NMNAT2 DTHD1 EFHD2 CYLD PSMD7 MRPL11 UBXN11 ITPRIPL1 KHDC1 ELL2 FMNL1 DENND3 NALCN BMP2K
LRP5 IL1RAPL1 MNAT1 ITPRID2 PSCA ZNF23 SALL2 C17orf113 ATG2B CDH13 CGREF1 CNKSR2 FAM13A FBXL7 TANGO6 DCBLD1 LAMC2 BDH2 PARP12 CTSF SLC22A17 GNPDA1 ANKRD18B CERS1 TNFRSF8
TMEM71 MCC TMEM126B ZFP1 FRMD6 APOBEC3G ANTXR1 FAM161A TXNRD2 CUL4B GALNT1 ZNF385A RARG TNK2 TCHP TMEM106A LMTK3 NUTF2 PPT2 SMAGP FCSK COMMD5 GPRC5A PPP2R3C SELENON
SIM2 PPP4R4 LAYN SEMA3D TMEM229B KARS1 TRHDE UBE2D3 CADM2 BATF2 PDE4A RCAN1 EEA1 HOXC4 DNAJC12 SLC7A2 MPG NPTX1 SH3D19 NECAB1 CDKN3 ADORA2B GNG11 HDAC7 PRG2
PSG6 RNF152 ZSCAN18 RPP25 FUT8 IFITM3 RND2 GSAP BAX CLEC11A RHPN1 HDAC9 DAW1 DDX60L CARMIL2 MECOM EIF5AL1 PSG4 SIX1 CNNM1 TEK COLEC12 TAOK3 HOXA6 GYG1
BLK SIX4 DNAH11 RASL10B GNGT1 TNPO1 FHOD1 B4GALT6 CLIP3 OR2W3 NFIX CDC42EP2 TUBG2 AGAP9 STX11 MCUB MEST DHRS1 IRX2 DAB2 PRMT6 HOXA5 ITGA6 BTN3A3 PAQR7
IGSF9B DKK1 HYI PTPRB ADGRL2 AXL CNRIP1 ENPP1 SACK1G HS3ST3A1 PIGY CRACR2A ZNF773 LRFN1 KIF1A CDKL1 LMBR1L TMEM126A PCNX4 PSMB8 HOXB7 FBXL13 CDH10 MAN2C1 RTTN
LDB2 PABPN1 TRPV4 PLA2G4A PCDHGB5 CILK1 NAV3 PCDHB16 POPDC3 MYH13 HOXA9 TWIST2 MIMS2 CTNNBIP1 PCDHGA9 DEPDC7 ZNF470-DT NPDC1 TGIF2 TTLL10 BMAL2 SF3B3 ZNF839 TMED10 CCDC169-SOHLH2
CLEC1B ZNRF1 PCDH10 POLR3G APBB2 HOXA11 VNN2 SH3BP1 SYNPO2 LRRC8C GXYLT2 GBP1 GAMT AHI1 KSR1 ARHGAP32 FOXO3B ZNF404 ARHGEF35 SLC25A37 SLC6A15 AKTIP PTGER4 SYT12 MLPH
SZRD1 ZNF285 TIE1 SCARB1 LNX1 WDR7 POLE2 GPSM3 AP4B1 FTSJ1 EYA4 GPR78 SLFN11 PDE4DIP LHX9 FRAT1 GLIPR1L1 ANTXR2 ARMCX1 SLC35D4 C12orf43 VAC14 BCAT1 COL3A1 BEX3
NRP2 ABLIM3 SOS1 P2RX7 MSRB1 INPP5A CCDC169 CLIC4 TRIM46 XXYLT1 RBFA GCNT2 BTBD6 NABP1 INPP1 BMERB1 BEX4 ITPK1 CFAP57 EHD2 IPO8 ENAM MFSD1 FSD1 GCDH
HMSD LY6E P3H2 ERG28 YLPM1 PSTPIP2 SLIRP EPG5 BLID TNFSF12 NCOA7 TMEM131L RALGPS2 DPF3 BASP1 SPHK1 IRF2BPL PCDHGA5 CPZ EMB SHANK1 PTX3 NUP93 PDE1C TCEAL9
SPATA18 TRAPPC9 DTX3 SKAP2 PDCD1LG2 TMEM156 LILRA6 HMGN2 CFAP91 EN1 ZNF83 ADCY9 ST8SIA4 TMX3 PDLIM4 SLC9A5 EXOSC9 ZNF502 PPP3CA C8orf88 MAGEB2 AADAC XIRP2 CMTR2 TRIM5
MACROD1 AK3 LY96 H2AC11 CHCHD7 ZCCHC4 MLKL IFI44 ITPRIP MXRA8 DNAJA1 MMP19 MOGAT2 ENG NCAM2 DYRK3 B2M SEMA7A FLNC OCLN EVI2A MRGPRF MARCHF4 ZNF7 ATP8B1
FGF5 POLD2 GATA2 GBP4 NEK9 GSTP1 ANKRD30A PM20D1 PIK3CG COMMD7 CHST10 CEP126 DGKE EEIG2 NPAS1 GFUS SIPA1 ADGRB2 ADAMTS12 TIMP3 KCNH8 P3H3 ENKD1 PHYKPL BGN
SMURF2 COX16 H2BC26 BDH1 USP15 IFI6 GFOD1 PARD6A ZNF582 CPSF1 FMN1 TXNDC16 ZNF354C BBS2 HOXA10 PCSK1 DNAJC8 IKZF2 TMBIM1 FIG4 MYL12B ZNF334 GSDMD JAM3 CORIN
ZFTRAF1 FGF13 PSG2 FMN2 CYP11A1 NLRC5 CARD6 CLTCL1 COCH CPXM1 TIGD2 CAVIN2 ZNF229 TNFRSF1B KBTBD7 ST6GALNAC5 ANXA3 ANKRD13A ADAM22 NR4A1 OXA1L ZSWIM9 SERPINI2 KLF14 TMEM231
TRIM61 MILR1 PCSK6 PCDH18 SSU72 EVL TMEM192 MVB12A FAHD2B ZG16B ARHGAP18 SGK1 ANGPT1 MYL9 CDKN1B ACP6 NOL6 STK38L HEATR3 IFI16 THAP12 SCN8A CFAP251 EPHB6 PCDHB5
ARHGEF25 GLRB LOXL1 HPSE MDK PHF21B FKBP3 LYRM4 HTR1B EBI3 HSPBAP1 SUPT16H POSTN PHACTR2 DDX60 PLCL2 NAGPA MAPRE2 CDKN2A FOXA1 SCRN1 SEMA4F HEXA C3orf52 TRAPPC6B
ARHGEF19 NEMF PCDHB2 TMEM25 ELOVL2 FRAS1 POLE4 NT5C3B SLC38A2 TPGS2 NEDD4 STEAP2 ZNF518B HOXA1 CXCL2 RAB28 NIP7 GPR176 FAM43A PSME1 RADX CFAP263 ATP6V1B1 RBL2 PINK1
TFPI CD47 FOXB1 ZNF879 AFG2A PRXL2A GNB4 NOTCH2NLR DDAH1 H2BC4 ARHGEF26 IFT56 BLMH PLAC8 TGFB1I1 MYPN CADM4 DDX19B CARD16 TRAF5 FHIP1A RFTN1 ROBO3 THBS2 SLC39A4
PFN2 HERC5 CHRM4 LONP2 MAP4K5 THRA CPLANE2 GATA3 CSNK2A2 RBBP8 HS3ST3B1 UNC13D RBM19 C5orf63 SCNN1D MSLN ALPK1 CPSF2 PSME3IP1 NR0B1 ANKRD50 USP53 TIAM1 ZNF747 ARL14
VDR LY6K PLXNC1 TSNARE1 GSTM4 PGM2 JARID2 TUB INPP4B METTL17 RIOX2 HERC4 EHBP1L1 UBE2L6 ADAMTSL4 GPHN HOXC8 FOXG1 PXYLP1 CYTH3 MARCHF9 RGMB PHLPP1 NMRAL1 LAMA4
ADGRG6 SEC14L3 CFAP20 SARM1 PCDH9 UROD DDX19A GLT8D2 ARHGAP23 EPSTI1

Gene set: GSE195568 3 V 0 PALBOCICLIB HUMAN
Study: GSE195568
